# RAI2

Organism: Homo sapiens
Source: Harmonizome dataset LINCS L1000 CMAP CRISPR Knockout Consensus Signatures
Set type: gene perturbation
Association: gene-gene associations by differential expression of gene A following perturbation of gene B
Measurement: gene expression by L1000 assay

retinoic acid induced 2. Retinoic acid plays a critical role in development, cellular growth, and differentiation. The specific function of this retinoic acid-induced gene has not yet been determined but it may play a role in development. The chromosomal location of this gene designates it to be a candidate for diseases such as Nance-Horan syndrome, sensorineural deafness, non-specific X-linked mental retardation, oral-facial-digital syndrome, and Fried syndrome. Alternate splicing results in multiple transcript variants. [provided by RefSeq, Feb 2010] (NCBI Entrez Gene Database, 10742)

Increased expression (249):
SFTPB, PAK1, MAGEA3, GAPDH, CLNS1A, CA12, SULT1C2, HAL, DEFB1, GNAS, S100A2, GARS1, RRS1, EZR, SST, KRT17, POSTN, OXA1L, ZDHHC6, COPS7A, PRAME, SFTPA2, IGF2BP3, SPRR2B, AMDHD2,
FKBP1A, NARS2, SPRED2, SPINK1, DPP8, STC2, RPS26, AKR1B10, UVRAG, CCL17, PGAM1, MAGEA12, CST6, FAM120A, PHB2, STAT3, KRT16, PKM, RUBCN, ARPP19, MLF2, GLOD4, SFTPC, RPS5, FOXG1,
SPRR1B, SPRR3, CNIH4, TAGLN2, ARF3, WIF1, GTF2H2B, ANO1, GAB2, ODC1, USP7, FCER2, ENO2, RIOX2, PLK1, FGG, SNX11, MECOM, FKBP11, GPRC5A, FZD2, WFDC2, TMEM45A, MID1IP1, GPNMB,
GATM, ERGIC2, RFTN1, TMEM243, CTSE, FOXF1, IGSF3, DYNLT1, HP, ID2, MAPK1, CADM1, PLA1A, PPFIA1, MAGEB2, EXOSC4, TBL1X, MTX2, COPA, HILPDA, TIGAR, REEP5, PLK2, PI3, SMAD7,
UBE2E3, SH3BGRL, RAB38, SMAD6, ENPP2, AKR7A2, C19orf53, NRGN, BST2, CCK, SCNN1A, CRABP2, SFTPD, RNF7, LPP, SPRR1A, PITX2, PRPF4, CTSA, ZMAT3, TNFSF4, HOXB7, RELB, RBM47, COL4A2,
ITPR1, TMEM134, PKD2, UFC1, LRRFIP1, PARL, SH3BP4, TYMP, ALG8, CD93, ENC1, GSTP1, TPI1, HAPLN1, SLC6A14, FAM162A, DMBT1, NCBP2, BTG3, JCHAIN, PLCB1, SSBP2, GALNT14, MGP, ALPP,
CAPZB, NOP2, BHMT2, SPINK5, ID3, FCN3, HOXC10, PPP1R16B, BCAT1, STK24, EGLN3, LAMC2, YEATS2, ANXA4, ATP6V1F, IFI44L, UCHL1, OSBPL9, GOLM1, LRRC32, NAXD, MAGEA1, PLAAT3, ATP6V1D, SLC25A6,
SERF2, PSMB5, MRPL12, PEX2, COA4, GSTA1, PGAP6, WDR12, MMD, GFUS, RSF1, HPS5, KRT13, MAP3K3, RUNX3, WASHC4, RGS4, LIMA1, PRSS23, LMO2, RUFY2, SPANXD, NEK7, C4BPA, PPME1,
CDR2, RHCG, DUSP7, MTRR, ARNT2, RBM34, AMZ2, SPP1, AKAP8, GNG5, FXYD2, RND1, LCMT1, ID1, RARA, CLDND1, NCDN, SNAP23, DDA1, ATXN1, DVL3, RPL29, CA2, ZNF281, KCMF1,
MED28, ARHGAP17, DLG1, GLS, CHRNA9, ARL5A, THAP7, EDRF1, MBIP, RBM26, COG7, ADI1, CDH16, ANXA5, PFN2, S100A10, AK2, SNX5, PFKP, TAF1D, PAPSS1, FIS1, CSRP3, APEX1

Decreased expression (249):
LTF, S100A8, MAP7, AZGP1, CXCL12, GAS1, BHLHE41, SRPX, TXNIP, C3, DLK1, PUF60, APOD, SORBS1, PROM1, SFRP4, ALDH1A1, CHRDL1, DCN, CILP, ABCA8, CLU, S100A9, SYNM, ID4,
CYBB, FABP4, G0S2, TCN1, PDGFRL, PTPRN2, S100P, PLA2G2A, FCER1A, UGT2B28, CRYAB, THBS1, NAMPT, NRCAM, RTN1, CLDN3, FST, FCGBP, COQ8A, SLC26A2, AOX1, GLUL, PID1, ECM2, PADI2,
SELENBP1, CASP10, CXCL1, EGR3, TUBB2A, DHCR24, CSGALNACT1, IGF1, MFAP5, AQP1, SERPINF1, LXN, FHL1, AEBP1, CCNA2, RARRES1, PEG3, PLIN1, TSPAN4, AREG, LYZ, LGR5, WDR7, IFRD2, PIP,
TNNT1, S100A4, HMGCS1, FCGR2B, TIMP4, KRT19, FPR1, AGR2, ATP1A2, TARP, SLC1A3, NID2, ADH1B, PDLIM3, AGTR1, MB, CFD, RTN3, ADIPOQ, CCN2, CFB, ACKR3, BMP4, LCN2, EIF5A,
C3AR1, FCN1, CEMIP, ZFPM2, ZNF264, S100A12, CLC, TNFAIP6, HTRA1, DPYSL3, PTGER4, ATP10B, BTG2, MYBPC1, IRS2, PAN2, TGFBR3, DNAJC12, THBS4, LYN, RELN, NLGN4X, NEBL, C5AR1, LGALS13,
ABAT, CD14, HEPH, FAM107A, HSD11B1, SAMD4A, COL14A1, FILIP1L, FBLN2, CXCL3, CCL8, CPA3, SELENOP, FTH1, MEF2C, PLPP3, PLN, PRUNE2, F3, MCOLN1, NCAM1, RNF144A, TBC1D9, TFF1, ADRA2A,
MYOT, MT1M, CXCL5, NT5E, C1R, TRPS1, GABRP, ACKR1, MS4A4A, ANPEP, CHST15, CTSS, KCND3, GPM6A, LRRC15, EHF, DHDDS, EXPH5, CDKN2C, LEPR, ATF3, DEPTOR, NFIB, TFF3, ENPP1,
PYGB, METRN, NPY1R, SLN, FABP7, ZSCAN18, PRG2, CEACAM5, SPON1, PBX1, ST18, SLC5A6, ZFP36L2, EPS8L2, GPX2, HBD, ARID4A, DPT, CD38, FADS1, FBLN5, RND3, PDE4DIP, MNDA, ANXA1,
SYNGR3, PDCD4, DIXDC1, CST3, IKZF1, TRIM36, ANGPT1, DDX11, GFAP, ZBTB20, HMGCS2, MYB, ADCY2, ACSM3, ME1, SCD5, OPHN1, CD44, PTGS2, CADPS2, TSPAN7, RHOBTB3, TRIM2, MAP3K5, KAZN,
SLC44A4, SDC1, SEPTIN4, PTPRD, PCSK1N, CD36, IL20RA, NFATC3, ICA1, PITX3, STON1, VNN1, SNAP91, ADAMDEC1, ASXL2, CHI3L2, PER3, NBPF10, FCGR2A, CD177, FAM171A1, CYP51A1, ZBTB18, SLC43A3

Link: https://ncbi.nlm.nih.gov/gene/10742
